Organism: Rattus norvegicus
Source: Enrichr library DrugMatrix
Set type: genes differentially expressed in rat or human cells and tissues after a compound
Resource: https://ntp.niehs.nih.gov/drugmatrix/

Up-regulated or higher (281):
Abcf2, Abra, Acaa2, Acadl, Acadm, Acadvl, Acat1, Acp6, Actn2, Acyp1, Adamts1, Adprhl1, Afg3l2, Agrn, Akr1b1, Alas1, Alpk3, Ankmy2, Ankrd10, Aoc3, Apoo, Aqp7, Araf, Arap1, Arhgap21,
Armc10, Atp1b1, Bag3, Baz1b, Bhlhe41, Bola1, Brox, Btg2, Bud31, C13h1orf115, C1h19orf81, Ca14, Card19, Ccdc47, Ccng1, Ccnt2, Cd36, Cd63, Cdv3l1, Chchd3, Cisd3, Clic2, Clic5, Clpx, Cnppd1,
Coa5, Commd8, Cops4, Cops6, Cops9, Coq10a, Cox14, Cox18, Cox6a2, Cpd, Cryab, Csrp3, Cul3, Cxcl11, Cyb5b, Cyp2e1, Cyp4b1, Dab2ip, Dcxr, Ddc, Decr1, Depp1, Dhrs7c, Dnajc15, Dnlz,
Dnpep, Dpagt1, Dsp, Dusp11, Dync1li2, Echdc2, Ehd2, Eif4ebp1, Eif5, Enc1, Etf1, Eva1b, Fabp4, Fahd2a, Fam111a, Fam76a, Fdft1, Fgf9, Fmc1, Fundc1, G3bp2, Gadd45a, Gbe1, Gclm, Gnb1,
Golga4, Gpc1, Gpihbp1, Gpx3, Hadh, Hadhb, Herpud1, HIAT1, Hipk2, Hrc, Hspa8, Hspb6, Hspb8, Htra3, Id1, Idh3g, Il16, Isyna1, Itgb1bp2, Ivns1abp, Kat2b, Kcnk3, Kcnt1, Kctd1, Kgd4,
Khdc4, Klf9, Kmt2b, Kmt5c, Ldb3, Ldhb, Lias, LOC100125365, LOC120101643, Lrg1, Luc7l2, Marchf6, Mavs, Mcee, Mdh2, Me3, Med1, Med25, Mfn1, Mfn2, Mllt6, Mlycd, Mpp1, Mrfap1, Mrpl28,
Mrpl30, Mrpl42, Mrpl43, Mrpl53, Mrps23, Mrps25, Mrps9, Mtarc2, Mxd4, Mybpc3, Mylk3, Mypn, Nat9, Ndufa10l1, Ndufa5, Ndufb8, Ndufs7, Nedd4, Nedd8, Nexn, Nfe2l1, Nol3, Nomo1, Nop53, Notch1,
Nploc4, Npm1, Nsmaf, Obscn, Pan3, Pbld1, Pdk2, Pdk4, Pdlim3, Pelo, Penk, Per1, Pklr, Plaat3, Plpp7, Plxnb1, Pmpca, Pnpla2, Prodh1, Psma4, Psma6, Psmb3, Psmb7, Psmc2, Psmd12,
Psmd4, Psme4, Ptgr1, Ptp4a3, Ptpa, Ptpn11, Pyroxd2, Rab11fip5, Rab29, Ramp2, Rapgef5, Rere, Retsat, Rnf10, Rpl12, Rpl23, Rps11, Rps19, Rps6, Rrp7a, RT1-Da, Samm50, Schip1, Scn7a, Serf2,
Sert1, Sesn1, Shank3, Slc12a7, Slc25a20, Slc35f5, Slc6a8, Slc7a6, Slco2b1, Smad5, Snx33, Sod1, Sparc, Spop, Sptbn1, Sptlc1, Srgn, Srsf11, Suclg1, Sult1a1, Tarbp2, Tcea3, Tcf4, Tcp11l2, Tfam,
Timm8a1, Timp4, Tle5, Tmem38a, Tmem9b, Tnni3, Tnrc6a, Tns1, Tob2, Trak1, Trap1, Trim63, Trnt1, Tspan12, Ttc1, Txnip, Ugp2, Uqcrc2, Use1, Usp14, Usp2, Vamp5, Vps25, Vps29, Wbp2,
Xirp1, Yipf1, Ypel3, Ythdf1, Zfp36l2, Zfx

Down-regulated or lower (319):
Pkdcc, Itm2c, Tcp1, Pcolce, Hnrnpf, Pabir1, Mef2a, Rad23b, C1qbp, Septin2, Lage3, Anp32e, Itga7, Ehd4, Rab3a, Atp5pb, Guk1, Plxnd1, LOC690109, Pfdn5, Rpl32, Msl3, Efnb3, Ppif, Chmp6,
Arf4, Manf, Hmgn3, Rraga, Itgb1, Col5a1, Pitpnb, Tfrc, Perp, Vim, Ndufaf3, Hltf, Got2, Pacc1, Gdi2, Irf7, Chst10, Calm3, Slc25a4, Rab5if, Idh3a, Pcsk7, Mgp, Tagln, Ndufb5,
S100a16, Arl8b, Tjp1, Tmem184b, Eef1b2, Pgk1, Hspa5, Pgam1, Gask1b, Rela, Tmem50b, Rhoa, Chordc1, Tubb4b, Acot13, Nf1, Tpm1, Cdc42, Dus1l, Ndufb10, S100a4, Pcca, Atp5mc3, Slc38a2, Uqcrh,
Cavin1, Tpt1, Flna, Adsl, Plpp3, Rcan2, Selenof, Cfl1, Nudt4, Amhr2, Atp5mc1, Acta2, Rps10, Egln1, Gja1, Myadm, Ciao2b, Ptcd3, Mrps7, Lgals1, Cd48, Rnf114, Sh3bgr, Adra1b, Pts,
Ybx3, Fam174a, Mrpl41, Pcsk6, Uso1, Dyrk2, Dlc1, Nfib, Inha, Plekhb2, Chpt1, Ddit4l, Tspan3, Sema6a, Wdr45, Atp5mc2, Spats2l, Dennd5a, Rpl39, Akr1a1, Tmem256, Adam15, Fhl2, Tigar, Cfap20,
Lamtor2, Tm9sf1, Slain2, Rpl10, Kank1, Maf1, Vegfa, Kiaa1191, Ppa1, Ssb, Postn, Lum, Eef1g, Echs1, Cbx6, Atp5f1c, Ndufb11, Casq2, Hopx, Rangrf, Fech, Trim28, Bpgm, Pecr, Egln3,
Tuba1b, Tmem167b, Rack1, Eln, Rps3a, Tacr1, Cavin3, Psme1, Rhoc, Tgm2, Atp5po, Kdelr2, Jade1, Stard7, Zcchc7, Obscn, Selenow, Phb2, Qki, Trpc4ap, Acta1, Hspe1, Mlip, Ppp2r1b, Loxl1,
Ppp2ca, Wdr1, Ackr3, Cycs, Rps20, Dstn, Igfbp5, Cav1, Sdhd, Ppp1cc, Ppp1cb, Nap1l4, Bri3, Macrod1, Tmed2, Akt1, Dnaja2, Bzw1, Tceal8, Rtl8a, Ywhah, Timm21, Usp28, Eci3, Nrep,
Phospho1, Lyar, Cltc, Hprt1, Hmga2, Prph, Timm10, Vdac3, Mfge8, G0s2, Acsl1, Serp1, Kcna2, Ldhal1, Pnp, Pln, Cxxc5, Atp5f1d, P4hb, Arid2, Rarres2, Nlgn2, Sdcbp, Rnase4, Popdc2,
Calm2, Ctbp1, Sec11a, Swi5, Immt, Wls, Arl6ip5, Napa, Timm17a, Bzw2, Vdac2, Sorbs1, Rpl29, Slc25a3, Atp5f1a, Lgals3bp, Cox7b, Spink8, Hsbp1, Esd, Apln, Ptgis, Ppp1r14c, Dkk3, Wdr83os,
Tsc22d1, Clu, Adora3, Ndufv2, Mfap5, Wsb2, Rpl10a, Mgat3, Rpsa, Pqbp1, Tmed7, Pdrg1, Mims1, Copz1, Vps51, Alas2, Ssr2, Ldha, Fhl1, Hnrnpk, Tsc22d4, Snrnp27, Miga2, Spcs3, Rps8,
Poglut3, Ube2f, Mrps24, RGD1561181, Rps17, Necap1, Mrpl18, Pla2g5, Hacd1, Tubb5, Pcbp1, Dusp7, Dynll1, Snw1, Cox5a, Ran, Palm2akap2, Eif5b-ps1, Gspt1, Tmcc2, Glod5, Osbpl9, Uqcc1, Myl3, Hbs1l,
Tmed9, Tpm4, Rrad, Ckm, Sdhb, Cox8b, Rps15, Tomm22, Col14a1, Col4a5, Myadml2, Ucp2, Ppp1r18, Inpp5a, Tppp3, Ccn2, Snx3, Iqsec2, Smpd1

Gene set: Trihexyphenidyl-588 mg/kg in CMC-Rat-Heart-1d
